iopanoic acid
Homo sapiens, DSigDB

Evidence: expression signature from Connectivity Map microarrays

Down in HL60 cells (5):
MTAP, LYST, DHX9, MCL1, COPA

Up in HL60 cells (2):
- CCRL2 (C-C motif chemokine receptor like 2)
- LINC00273 (long independently transcribed non-coding RNA 273)
